Set: CPC014 A375 6H-ct-incb-10.0
Species: Homo sapiens
Database: Enrichr library LINCS L1000 Chem Pert
Set type: genes differentially expressed after treatment with a drug or compound
Resource: https://clue.io/

Up-regulated or higher (10):
BAG3, AGL, TCF20, HNRNPH2, ATP2B1, RELB, DDB1, GNL2, ATP2A3, NMT1

Down-regulated or lower (12):
H2AC11, TSPAN3, HADHB, ASGR2, FRZB, ARHGAP25, IFT81, ITIH4, NALF2, CMKLR1, EPHA3, BCR
